Gene set: H1N1 H3N2 H5N1 Virus GSE98527 2
Species: Mus musculus
Database: Enrichr library RNAseq Automatic GEO Signatures Mouse
Study: GSE98527
Set type: genes differentially expressed between conditions of a GEO RNA-seq study

Up-regulated or higher (250):
Notch1, Pacs2, Ap3d1, Msantd1, Igfbp4, Abcf2, Arhgap23, Rangap1, Gpr161, Ints15, Fbrsl1, Sgta, Zdhhc18, Ppp1r3f, Id1, Sipa1, Tarbp2, Mras, Srprb, Plekhg2, Tm9sf1, Igsf8, Rrp7a, Prr5, Trim41,
Akt1, Bcar1, Ppp1r9b, Hyal2, Clu, Col6a2, Rab43, Eftud2, Rhbdl3, Lrrc32, Tbc1d10b, Sf3b3, Ccnd3, Rps6ka4, Hspa12b, Rexo4, Mau2, Sart1, Ints1, Egfl7, Prpf6, Plec, Atf5, Zbtb46, Pola2,
Safb2, Zfp319, Flii, Sh3tc1, Trim46, Trim47, Plbd2, Mapk7, Polr1c, Col16a1, Dhx38, Cyp8b1, Rpl27, Nt5c, Map3k11, Lfng, Hps6, Phlda3, Zc3h18, Strip1, Ptcd1, Ppp2r5b, Trmt44, Cct7, Prx,
Apba3, Naglu, Dxo, Foxk2, Erf, Phrf1, Flywch1, Sbf1, Ptges2, Fzr1, Ccm2, Maea, Abcf1, Trabd, Ddx49, Ddx55, Pbx4, Fam124a, Phc2, Rbm14, Irf3, Triobp, Eif2b2, Acin1, Cdc42ep2,
Zdhhc7, Trim3, Clptm1, Tlnrd1, Dok4, Abcc10, Hgs, Wrap73, Cxxc1, Zfp513, Egln2, Lonp1, Ddx23, Tmem184b, Phf13, Gnl1, Fanci, Ap5b1, Sart3, Rapgef3, Cdc34, Snrpf, Sorcs2, Smurf1, Aldh16a1,
Chac1, Lman2, Ackr5, Pak4, Tbkbp1, Orai1, Neu1, Tmem115, Elac2, Sars2, Fam53c, Rrs1, Sh2b3, BC037034, Wnt9a, Snrnp70, Flot2, L3mbtl2, Rbm42, Ddx54, Frmd8, Ppp4c, Plod3, Slc61a1, Col11a2,
Wdfy2, Hnrnpm, Dda1, Safb, Irf2bpl, Xpnpep1, Dtx2, Rela, Caskin2, Dll1, Fbxl19, Fam177a2, Mdk, Slc25a44, Sin3b, Ercc2, Tuba1b, Rhobtb2, Mafg, Zfp236, Atg4d, Usp19, Sdf2, Rcc1, Retnla,
Icmt, Ksr1, Llgl1, Mgat1, Iffo2, Naa40, H2ac19, Nectin2, Snx11, Atosb, Ctnnbl1, Slc12a4, Rbck1, Gfod2, Prkcsh, Stab1, Upf1, Slc35e1, Whr1, Csnk1d, Armc5, Plod1, Col6a1, Cttn, E2f4,
Trim28, Hras, Atp13a1, Ncln, Fbxo42, H2ax, Fuca1, Hdac6, Ywhag, Boc, Cpsf4, Gpn2, Ehmt2, Stx4a, Scamp3, Nolc1, Glmp, Dedd, Zfp428, Asb6, Notch4, Robo4, Mark4, Tbc1d13, Ube2s,
F7, Lemd2, Slc12a9, Ap2s1, Smg5, Gata5, Pdcd11, Ppm1g, Mul1, Mrps7, Kctd3, 2510039O18Rik, Opa3, Angptl8, Zfpm1, Slx9, Cactin, Bahd1, Acvr1b, Pkmyt1, Exoc3l2, Cchcr1, Rnpep, Spryd3, Atxn7l3

Down-regulated or lower (250):
Zfp759, Map10, Cfap97, Efcab10, Gm2830, Gm5210, Tc2n, Spag11b, 2210418O10Rik, Zfp273, Cbr4, Vcf2, Gm4924, Zfp40, Slc35a3, CAAA01180111.1, Wdr5b, Cep70, BC064078, Zfp72, Gm7206, mt-Nd4, Adprm, GM28555, Asgr1,
Eno1b, Zfp799, Zfp976, Oit3, Mblac2, Gm7299, Tmsb15b1, Zfp960, Agbl3, Rb1, Sms, Lyrm2, Zfp62, Stard4, mt-Nd4l, Stau2, Pot1a, Epm2aip1, Zfp119a, 2010315B03Rik, Tgfb2, Acot6, Zfp937, Zfp955a, Zfp386,
Bkgd, Zfp81, Manea, Zfp280d, Spopl, Gm5141, Idi1-ps1, mt-Nd3, Zfp965, Gpr34, Zfp101, Zfp961, Zfp955b, Fundc1, mt-Atp8, Gm15443, Abraxas1, Irak1bp1, Zfp958, Zfp433, Tmx4, Tmem60, Hnrnpr, Rpl5, 4930550C14Rik,
Slc38a6, Chmp2b, Gm8116, Slitrk6, Gm18537, Shld2, Itgb3bp, Ap5m1, Zfp788, Mterf2, Cxxc4, Btf3l4, Gm5869, Uri1, Zfp951, Pramel3d, C330018D20Rik, Mthfd2l, Zfp420, Abca13, Smim8, Zfp229, Pgr, Nceh1, Grik1,
Sema3c, Pter, Gm2004, Cyp2a21-ps, Zfp810, Trappc2, Gm7247, Pms1, 2610008E11Rik, Xrcc4, Rps3a3, mt-Nd6, Ankmy2, Tnfrsf19, Creb5, Bbs10, Spata7, Dpy19l4, Gm28900, Zfp1007, Gm21970, Gm14295, Spata1, Sdhaf3, Gm27023,
Rps12-ps4, Zfp935, 4930522L14Rik, Ndp, Gnpda2, Gm13394, Gm6136, Zfp975, Miso1, Gm5422, Zfp943, Fam151b, Nol7, Gm8213, Rpl30-ps9, Nt5dc1, Sft2d3, Ccdc160, Mup9, Cyp2a4, AW554918, Ccdc66, Cyp2j6, Kbtbd3, Rnft1,
Apob, Gm14296, Akap7, Gnal, Ccdc138, Pfn2, Gm9299, Zfp54, Fbxl4, Mrps33, Zfp874b, Trim23, Zfp442, Zfp1006, Sycp1, Rnf13, Gm10033, Zkscan8, Zfp85, Gm10136, Nipal2, Pwwp3b, Scgb1c1, Lyrm4, Pibf1,
Rab11fip2, Mipol1, Zfp626, Zfp712, Gm11771, Osgepl1, Pigp, Guf1, Bmp10, Cab39l, Zfp322a, Thnsl1, Gm28455, Sdhaf4, Rfesd, Vmn2r-ps21, Lekr1, Wdr31, Gm17174, mt-Nd5, Htra4, Cadm2, Zfp938, Gm14419, Gm14411,
Gm14401, mt-Nd2, Ctrc, Trim13, Ttpa, Bmp5, Zfp825, Zfp292, Cbx3-ps6, Gtpbp10, Rpl21-ps10, Gm14567, Tbc1d19, Asb3, Rps19-ps1, Ear1, Zfp87, Hddc2, Polr2k, Ap4s1, Gm5805, Tma7-ps, Kcnip4, 1110059E24Rik, Rpl31-ps11,
Ppbp, Il7, Taf9b, Foxc1, Tmem144, Armcx5, Gm12183, Lactb2, Zfp119b, AW146154, Cyp4a12b, Gm15421, Zfp763, Ighv5-12, Triqk, Tsga10, Zfp974, Zc3h6, Rpl3-ps2, Apoo-ps, Zfp113, Rps19-ps2, Cep15, Fabp1, Cep57
